Organism: Homo sapiens
Source: CM4AI KOLF21J CRISPRi Gene Perturbation Atlas, Harmonizome

Up-regulated genes (230):
ABCA10, ABCA9, ABCG5, ABRA, ABRAXAS2, ACADS, ACOT9, ACVR1C, ALDOB, ALOX5AP, ALS2CL, APBB3, ARL13A, ARSA, ASB5, BAZ1B, BDKRB2, BLOC1S5, BRINP3, BTG3, BTN1A1, BUB1, C1orf53, CABYR, CALCA,
CALR3, CASP4, CCDC149, CD22, CD3G, CD93, CEND1, CERCAM, CES3, CHRM4, CHST11, CKM, CLCNKA, CLEC7A, CLIC6, CLNK, CLSTN1, CNTN6, COL11A2, CORO6, CRYBB3, CSDC2, CYP2E1, CYP3A43, DAPL1,
DBH, DDTL, DEFB134, DHX30, DLX6, DPEP2NB, DPEP3, DPYSL3, EDEM1, EFCAB12, EGR2, ENPP3, ENTPD5, ERG28, ESYT2, F5, FABP12, FAM167B, FAM177B, FCMR, FIBIN, FOXS1, FPR2, FRK, GARIN2,
GARIN6, GBA3, GBP4, GCOM1, GJC2, GMNC, GNAT2, GNPTAB, GNRHR, GOLGA8T, GPR50, GPT, GRIN1, GRM2, GRTP1, GTSF1, H2BK1, HAPLN2, HCK, HKDC1, HNRNPH3, HPX, HSPB9, HTRA2, IDI2,
IFNE, IL15RA, IL18R1, IL22RA1, IL40, IRF7, IRX1, KCNA1, KCNMB1, KIF15, KLF5, KLHL34, KLHL6, KMO, LCN15, LGALS1, LGALS12, LIX1L, LMOD2, LOC122539214, LOXL4, LRRIQ3, MAP1LC3C, MAP3K7CL, MASTL,
MROH5, MSMP, MT3, MTNR1B, MYH7B, MYL7, NCR1, NDUFB8, NECTIN4, NELL1, NIT2, NKX6-2, NOD2, NSD2, OR2AT4, OR2B6, OR52P1, OR56A1, ORM2, P4HA1, PADI1, PADI2, PANX3, PARP11, PAX9,
PBXIP1, PCDH8, PCDHAC1, PCDHAC2, PCDHB13, PCDHB4, PCDHGB6, PHOX2A, PITX2, PLN, PLPP4, POLA1, PRODH, PROP1, PRR36, PRXL2B, PSCA, PUM2, REN, RIMS4, RLN1, RNF144A, RNF222, RXFP4, SACK1A,
SAMD12, SCML4, SELP, SERPINA5, SHISA3, SHOX2, SKOR1, SLA, SLC2A7, SLC4A1, SLC7A9, SMAGP, SP1, SPATA31H1, SPATA46, SPEGNB, SSTR5, ST7, STC1, STPG3, STX16, SUCLG1, SYNPO, TAF9B, TAS2R1,
TBC1D28, TBC1D3L, TBX21, TEX38, TFF3, TLR8, TMC2, TMEM186, TMEM229A, TMEM235, TMEM67, TMEM82, TNNT2, TRADD, TRIM4, TRIM73, TSLIG3A, TTC9B, TUBA3E, UBA7, UBXN10, UPB1, VCX, WDR93, XRN1,
ZCCHC18, ZNF266, ZNF780B, ZNF804A, ZUP1

Silenced gene: PINX1
